# Down-regulated Genes In The Liver Of 6 Mon HD Q140 Mice Vs Q20 GSE78273

Organism: Mus musculus
Source: Enrichr library HDSigDB Mouse 2021
Set type: gene signatures collected for Huntington's disease research
Resource: https://www.hdinhd.org/

Genes (59):
Rassf7 Itgav Otud6b Rab20 Wwc1 A1cf Ptprg Pcyox1 Hook1 Homer1 Slc6a9 Ahctf1 Pik3c2a Atrn Med12 Elovl2 Dpp8 Ubr5 Caln1 Man1a2 Mavs Tulp4 Hectd1 Pkp4 Herc2
Glud1 Raph1 Ubqln4 Stxbp5 Bag2 Epb41l5 Prr16 Tfrc Eea1 Pde3b Slc17a2 Prkaa2 Spaca6 Tlk1 Med14 Atp13a3 Psd3 Ubr2 Nsun4 Pde4a Arfgef1 Dmxl1 Fkbp9 Adgra3 Fam72a
Pi4k2b Vps13d Nus1 Nbeal1 Rapgef2 Pgap1 Kmt2c Crybg3 Notch2

Study: GSE78273
